# CPC006 MCF7 24H-mk-2206-10.0

Organism: Homo sapiens
Source: Enrichr library LINCS L1000 Chem Pert
Set type: genes differentially expressed after treatment with a drug or compound
Resource: https://clue.io/

Up-regulated or higher (58):
- AGK (acylglycerol kinase)
- AK2 (adenylate kinase 2)
- AKR1C3 (aldo-keto reductase family 1 member C3)
- ALDH4A1 (aldehyde dehydrogenase 4 family member A1)
- ALG12 (ALG12 alpha-1,6-mannosyltransferase)
- AMACR (alpha-methylacyl-CoA racemase)
- APOC1 (apolipoprotein C1)
- ARHGAP35 (Rho GTPase activating protein 35)
- ATP1B1 (ATPase Na+/K+ transporting subunit beta 1)
- BHLHE40 (basic helix-loop-helix family member e40)
- BLCAP (BLCAP apoptosis inducing factor)
- BLM (BLM RecQ like helicase)
- CA3 (carbonic anhydrase 3)
- CA4 (carbonic anhydrase 4)
- CACNG5 (calcium voltage-gated channel auxiliary subunit gamma 5)
- CAPN1 (calpain 1)
- CASP6 (caspase 6)
- CBLL1 (Cbl proto-oncogene like 1)
- CCNA2 (cyclin A2)
- CCR9 (C-C motif chemokine receptor 9)
- CEP104 (centrosomal protein 104)
- CLEC16A (C-type lectin domain containing 16A)
- COMMD8 (COMM domain containing 8)
- CRISP1 (cysteine rich secretory protein 1)
- DDR2 (discoidin domain receptor tyrosine kinase 2)
- DHX38 (DEAH-box helicase 38)
- DPT (dermatopontin)
- EYA2 (EYA transcriptional coactivator and phosphatase 2)
- FERMT2 (FERM domain containing kindlin 2)
- FOXI1 (forkhead box I1)
- FOXM1 (forkhead box M1)
- HDAC6 (histone deacetylase 6)
- HUS1 (HUS1 checkpoint clamp component)
- ITGB2 (integrin subunit beta 2)
- KDR (kinase insert domain receptor)
- MARK1 (microtubule affinity regulating kinase 1)
- NOTCH1 (notch receptor 1)
- NOX4 (NADPH oxidase 4)
- NVL (nuclear VCP like)
- PMM2 (phosphomannomutase 2)
- POLR1HASP (POLR1H antisense, pseudogene)
- RAD50 (RAD50 double strand break repair protein)
- SOX11 (SRY-box transcription factor 11)
- TAF1A (TATA-box binding protein associated factor, RNA polymerase I subunit A)
- TCERG1 (transcription elongation regulator 1)
- TCF20 (transcription factor 20)
- VPS26C (VPS26 endosomal protein sorting factor C)
- ZNF148 (zinc finger protein 148)
- ZNF839 (zinc finger protein 839)
- ZNF84 (zinc finger protein 84)
- ZNF93 (zinc finger protein 93)
- ZNHIT1 (zinc finger HIT-type containing 1)
- ZNRF4 (zinc and ring finger 4)
- ZP2 (zona pellucida glycoprotein 2)
- ZPBP (zona pellucida binding protein)
- ZRSR2 (zinc finger CCCH-type, RNA binding motif and serine/arginine rich 2)
- ZZEF1 (zinc finger ZZ-type and EF-hand domain containing 1)
- ZZZ3 (zinc finger ZZ-type containing 3)

Down-regulated or lower (37):
AAGAB ABCD1 ACTB AGFG2 AMD1 APOOL BTN3A1 CD84 CD86 CDKL5 CES3 CFLAR CGGBP1 COL4A3 CROCC DAXX DSN1 ERAP1 ETF1 EXOSC5 FCMR FKBP15 GORASP2 HLA-B IARS2
IFNA2 KLHL35 MAB21L4 MAPK13 NOP14-AS1 OXCT1 PIN1 STAT5B TBC1D1 TMEM268 VPS51 WASHC3
